Organism: Homo sapiens
Source: Harmonizome dataset Tahoe Therapeutics Tahoe 100M Perturbation Atlas
Set type: drug perturbation
Association: gene-drug perturbation associations by differential expression of gene following drug perturbation
Measurement: gene expression by RNA-seq

Increased expression (100):
NAMPT, NDRG1, SFTPA2, P4HA1, NPM1, GBE1, CXCL8, CD109, RBPJ, PLOD2, MYH9, FAM13A, SOD2, TXNIP, PRRC2C, HSP90AB1, CANX, CALR, ERO1A, HNRNPA1, TRIO, RICTOR, AHR, SEC23A, ZNF292,
PDIA6, NAP1L1, PLIN2, RAB6A, HIF1A, SPTBN1, BNIP3, B2M, APLP2, TPR, UGCG, CTNNB1, BNIP3L, SPAG9, GOLGA4, ELL2, LIFR, FTH1, NUP58, GPRC5A, RBM39, HSP90B1, WAC, SF3B1, BIRC3,
BIRC6, KDM3A, MAP3K2, KMT2C, TPM3, CCNL1, ACBD3, HNRNPU, ESYT2, ARRDC3, STC2, NEK7, PABPC1, MTR, XPO1, ADAM17, PCBP2, YWHAZ, LUC7L3, TFG, CLINT1, RNF145, PPP1CB, GLUL, ARHGEF12,
RAB8B, SLC5A3, DDIT4, ANXA5, CEP350, FAT1, VEGFA, CALU, SFXN1, FBXO32, DOCK5, FBXL5, TPD52, LDHA, INSIG2, SLC2A1, SUCO, TXNRD1, EYA1, MATR3, RB1CC1, PAG1, MRPS6, CSDE1, TMF1

Decreased expression (100):
GAPDH FN1 NRG1 VCL HMGA2 SYT1 NTN4 SQSTM1 CYP1B1 EXT1 KCNQ5 GLIS3 NRP1 PTMA HLA-B TMSB10 ASPH STAT1 ITGA1 IFI27 TPT1 DCBLD2 WSB1 PALLD MAP1B
ACTG1 PTGS2 RPS6 RIGI RNF213 IFI16 PLCB1 NPAS2 NXN TNS3 OSMR LOC102724023 INTS6 LRMDA MX2 AHNAK ABCA1 RPS24 ZC3HAV1 NHS BICD1 SOX4 FHL2 RPL38 SMURF2
TSC22D1 PARP14 AEBP2 SEPTIN9 ASPM EIF2AK2 FOXP1 LY6E SP100 VCAN KLHL5 CDH11 EGR1 RPL35A IFI44L DNAH14 IER3 RAB31 CLIP2 NCOA7 CAPN2 IMMP2L CUX1 RANBP17 GNB1
RASAL2 ZNFX1 TTC28 KCNMA1 MYO10 ETV1 MBD5 PRH1 NR3C1 HMGA1 RPS5 KIAA1217 PTPRK HMGB1 UBXN4 XAF1 IGFBP3 MX1 BPTF LTBP1 KRT81 PITPNC1 RAB10 EFNA5 GLCCI1

Gene list: Ataluren_SW 900
Ataluren perturbation in SW 900 cell line (Tahoe Therapeutics)
